# CPC005 A549 24H-estropipate-10.0

Organism: Homo sapiens
Source: Enrichr library LINCS L1000 Chem Pert
Set type: genes differentially expressed after treatment with a drug or compound
Resource: https://clue.io/

Up-regulated or higher (36):
IMPG1, DSN1, MPP3, CD68, NRIP3, REEP4, PRLH, TM6SF1, SYNRG, LILRA5, ANXA11, KNG1, ALDH3A2, OSBPL7, TSR3, NPAS2, KCNN3, AOX1, INO80B, KCND3, CLCNKB, MOCS2, NRIP2, ZNF10, DDX27,
CD4, FBXO24, ITCH, GCLC, LMX1B, PVR, AHCYL2, TAF6, ABCC5, NRG1, KRT14

Down-regulated or lower (56):
ABCA5, ABCE1, ADCY2, AFF1, AHNAK, ANK3, AP1M2, ARFIP2, ASXL2, ATP13A1, ATP2B3, ATRX, C6orf62, CAPZA2, CASP1, CCKAR, CD47, CDC40, CDH2, CLINT1, CXXC1, DICER1, DNAJC4, DNASE1L1, EBAG9,
EDEM2, FDFT1, GAS2, GH1, GLO1, HADHB, HEBP1, HGF, HLF, HLTF, HOXA11, HTR5A, ITPR2, KCNK5, KNL1, LAMB4, NET1, NFKBIE, NRIP1, OPRM1, PLP2, PPAN, PRB1, PRL, PRPF4,
PTPRJ, RAE1, SZRD1, TMT1A, TOP2A, ZNF821
